Silenced gene: UTP4
Species: Homo sapiens
Database: CM4AI KOLF21J CRISPRi Gene Perturbation Atlas, Harmonizome

Up-regulated genes (32):
ABI3BP, ADM2, BCORL1, BMAL2, CABYR, CADM3, CCDC191, CCM2L, CYP27C1, CYP3A5, EFNA1, FES, FLI1, FNDC7, GPM6B, HCK, IL23R, IQSEC3, ITGB1BP2, KCNMB1, MYB, NUDT8, PEX12, PMM1, PPP1R3E,
PTCHD4, PTX3, SLC25A26, SNTG1, TLK2, ULK3, ZNF155
